# BD-29-IQ20_10uM

Organism: Homo sapiens
Source: Harmonizome dataset NIBR DRUG-seq U2OS MoA Box Gene Expression Profiles
Set type: drug perturbation
Association: gene-drug perturbation associations by differential expression of gene following drug perturbation
Measurement: gene expression by RNA-seq

Dose=10uM, Tyrphostin AG 555, CDK2 Inhibitors;Tyrosine Kinase Inhibitors targeting CDK2 (Novartis, 5328770)

Increased expression (23):
SEC61A1, TNNT1, TMEM9, PPDPF, CALR, SLC1A5, NOP53, SURF4, CST3, P4HB, RABAC1, CD59, EIF4EBP1, SDF2L1, PPIB, CTSD, DDRGK1, GPR108, MICALL1, NSMF, NPDC1, PITX1, NIPSNAP1

Decreased expression (13):
SRP19, JPT1, DHRS2, SDHD, CRACR2A, CDKN3, CCT5, FKBP1B, SSH3, ODF2, KNSTRN, NABP1, FBXW11

Link: https://pubchem.ncbi.nlm.nih.gov/compound/5328770
